Gene list: CPC002 HCC515 24H-sb 202190-10.0
Species: Homo sapiens
Database: Enrichr library LINCS L1000 Chem Pert
Set type: genes differentially expressed after treatment with a drug or compound
Resource: https://clue.io/

Up-regulated or higher (33):
CLEC2B, PLXNA1, RNASEH2A, CLASP2, NOTCH1, BMP15, SMC1A, CD7, GJD2, DLEC1, ALDOA, SEC61A2, PLPBP, CDC42, SNTB2, ALDH9A1, KCNQ1, ACTG1, ATP6V1F, COPS7B, PRG4, PDIA5, CLEC1B, ELP4, ATXN2L,
FRS2, ASRGL1, AGXT, PGRMC1, CYSLTR2, RAB5C, KLHL27, IPPK

Down-regulated or lower (38):
CPNE6, POU4F2, CACNB1, APMAP, CNOT4, TIMM9, COL6A1, ITGA8, ASIC2, BICD1, FAM50A, EIF2B3, ASPH, ALMS1, CDC14B, CALCRL, DUSP26, CLDN18, ADCK2, FTSJ1, CPSF7, APEH, COCH, HTR3A, GNA15,
IFNA2, IMPDH1, HSPG2, RARB, PCLAF, F11R, PDE4DIP, PLEKHH3, ETF1, ARHGEF6, TPI1, CCHCR1, BRD4
